Regulation of TNF-induced necroptisis in NCTC clone 929, TNF‐α | Z-VAD-FMK 20 µM
Mus musculus, BioGRID ORCS

KO of the hit gene results in increased resistance to necroptisis inducing factors

Cells: NCTC clone 929 (Fibroblast Cell Line)
Setup: Cytokine exposure | Drug exposure, 48 Hours, TNF‐α | Z-VAD-FMK 20 µM
Phenotype: viability
Library: GECKO v2 (mouse) (CRISPRn, knockout, Cas9)
Format: Pool, positive selection
Genes scored: 79
Analysis: Log2 Fold Change (L2FC)
Study: Zou Y (2022), PMID 35842423

Hits (79):
- Tnfrsf1a (tumor necrosis factor receptor superfamily, member 1a): Log2FC 11.1
- Ripk3 (receptor-interacting serine-threonine kinase 3): Log2FC 9.44
- Ripk1 (receptor (TNFRSF)-interacting serine-threonine kinase 1): Log2FC 9.25
- Mlkl (mixed lineage kinase domain-like): Log2FC 6.5
- Cyld (CYLD lysine 63 deubiquitinase): Log2FC 5.92
- Nfkbia (nuclear factor of kappa light polypeptide gene enhancer in B cells inhibitor, alpha): Log2FC 2.52
- Tradd (TNFRSF1A-associated via death domain): Log2FC 2.37
- Mir669b (microRNA 669b): Log2FC 1.56
- Gm20816 (predicted gene, 20816): Log2FC 1.48
- Ppp6c (protein phosphatase 6, catalytic subunit): Log2FC 1.4
- Or4x15 (olfactory receptor family 4 subfamily X member 15): Log2FC 1.31
- Mir467a-3 (microRNA 467a-3): Log2FC 1.31
- Spata2 (spermatogenesis associated 2): Log2FC 1.28
- Dmrtc1c2 (DMRT-like family C1c2): Log2FC 1.22
- Fosl1 (fos-like antigen 1): Log2FC 1.1
- Gm13277 (predicted gene 13277): Log2FC 1.1
- Pfdn5 (prefoldin 5): Log2FC 1.1
- Shoc2 (Shoc2, leucine rich repeat scaffold protein): Log2FC 1.08
- Zfp68 (zinc finger protein 68): Log2FC 1.05
- Galntl5 (UDP-N-acetyl-alpha-D-galactosamine:polypeptide N-acetylgalactosaminyltransferase-like 5): Log2FC 0.989
- Vmn1r37 (vomeronasal 1 receptor 37): Log2FC 0.877
- H2-Q9 (histocompatibility 2, Q region locus 9): Log2FC 0.877
- Socs3 (suppressor of cytokine signaling 3): Log2FC 0.877
- Zfp217 (zinc finger protein 217): Log2FC 0.877
- Pcdhga1 (protocadherin gamma subfamily A, 1): Log2FC 0.87
- Pcdhgb2 (protocadherin gamma subfamily B, 2): Log2FC 0.813
- Mrgpra2b (MAS-related GPR, member A2B): Log2FC 0.781
- Mir6378 (microRNA 6378): Log2FC 0.781
- 2310011J03Rik (RIKEN cDNA 2310011J03 gene): Log2FC 0.781
- Cd79a (CD79A antigen (immunoglobulin-associated alpha)): Log2FC 0.781
- Pcdhgb5 (protocadherin gamma subfamily B, 5): Log2FC 0.763
- Gm20806 (predicted gene, 20806): Log2FC 0.716
- Xlr5b (X-linked lymphocyte-regulated 5B): Log2FC 0.64
- Foxp1 (forkhead box P1): Log2FC 0.624
- Zfp534 (zinc finger protein 534): Log2FC 0.612
- Actg1 (actin, gamma, cytoplasmic 1): Log2FC 0.604
- Lhpp (phospholysine phosphohistidine inorganic pyrophosphate phosphatase): Log2FC 0.563
- Elovl5 (ELOVL fatty acid elongase 5): Log2FC 0.563
- Tnfrsf11a (tumor necrosis factor receptor superfamily, member 11a, NFKB activator): Log2FC 0.563
- Pcbp1 (poly(rC) binding protein 1): Log2FC 0.563
- Itga5 (integrin alpha 5 (fibronectin receptor alpha)): Log2FC 0.563
- Ggnbp2 (gametogenetin binding protein 2): Log2FC 0.543
- Mir292 (microRNA 292): Log2FC 0.537
- Hp1bp3 (heterochromatin protein 1, binding protein 3): Log2FC 0.537
- Wdr86 (WD repeat domain 86): Log2FC 0.514
- Gpc3 (glypican 3): Log2FC 0.513
- Pusl1 (pseudouridylate synthase-like 1): Log2FC 0.507
- Pgcka1 (PDCD10 and GCKIII kinases associated 1): Log2FC 0.477
- Mtf1 (metal response element binding transcription factor 1): Log2FC 0.477
- Prkaca (protein kinase, cAMP dependent, catalytic, alpha): Log2FC 0.456
- Vmn1r242 (vomeronasal 1 receptor 242): Log2FC 0.453
- Vmn1r247 (vomeronasal 1 receptor 247): Log2FC 0.412
- Park7 (Parkinson disease (autosomal recessive, early onset) 7): Log2FC 0.406
- Alg8 (ALG8 alpha-1,3-glucosyltransferase): Log2FC 0.406
- Rnaset2b (ribonuclease T2B): Log2FC 0.395
- Mir6342 (microRNA 6342): Log2FC 0.378
- Ddt (D-dopachrome tautomerase): Log2FC 0.378
- Npc1l1 (NPC1 like intracellular cholesterol transporter 1): Log2FC 0.351
- Mir297a-4 (microRNA 297a-4): Log2FC 0.339
- Mir466 (microRNA 466): Log2FC 0.33
- Mir294 (microRNA 294): Log2FC 0.31
- Naip7 (NLR family, apoptosis inhibitory protein 7): Log2FC 0.289
- Commd10 (COMM domain containing 10): Log2FC 0.289
- Ypel5 (yippee like 5): Log2FC 0.289
- Gp5 (glycoprotein 5 platelet): Log2FC 0.289
- Flrt3 (fibronectin leucine rich transmembrane protein 3): Log2FC 0.289
- St18 (suppression of tumorigenicity 18): Log2FC 0.289
- Jak3 (Janus kinase 3): Log2FC 0.289
- Tgtp2 (T cell specific GTPase 2): Log2FC 0.278
- Gbp8 (guanylate-binding protein 8): Log2FC 0.264
- Zeb2 (zinc finger E-box binding homeobox 2): Log2FC 0.264
- Nprl3 (nitrogen permease regulator-like 3): Log2FC 0.248
- Lce1j (late cornified envelope 1J): Log2FC 0.248
- Mroh7 (maestro heat-like repeat family member 7): Log2FC 0.248
- Hivep2 (human immunodeficiency virus type I enhancer binding protein 2): Log2FC 0.248
- Rerg (RAS-like, estrogen-regulated, growth-inhibitor): Log2FC 0.248
- Fndc3b (fibronectin type III domain containing 3B): Log2FC 0.248
- Prss57 (serine protease 57): Log2FC 0.248
- Try10 (trypsin 10): Log2FC 0.248
